Organism: Homo sapiens
Source: Harmonizome dataset LINCS L1000 CMAP Signatures of Differentially Expressed Genes for Small Molecules
Set type: small molecule perturbation
Association: gene-small molecule associations by differential expression of gene following small molecule perturbation
Measurement: gene expression by L1000 assay

Increased expression (36):
A2M, ABCC5, ABLIM1, ACKR3, ACTC1, ANXA4, ASNS, CLIC4, CYP51A1, DHCR7, DNAJC12, FDFT1, GLUL, HBB, HMG20B, HMGCS1, MN1, MSMO1, NIPSNAP1, PCK2, PHGDH, PRSS8, PSAT1, PYCR1, RETREG1,
RHOB, RNASE4, RPS4Y1, S100A14, SCD, SEL1L3, SLC7A7, SQLE, SYNGR2, TPD52, VLDLR

Decreased expression (22):
BIRC3, CCNE2, CD59, CD74, COL1A1, COL6A3, CXCL12, CXCL8, CXCR4, CYTL1, GLIPR1, GPX7, HPGD, NR4A2, NUSAP1, PDLIM4, RRM2, SNAI2, SRGN, SRSF6, TMX4, TSPYL5

Set: BRD-K85606544_neratinib_MDAMB231_24_h_1.11_um
